Organism: Homo sapiens
Source: Enrichr library LINCS L1000 Chem Pert Consensus Sigs
Set type: genes differentially expressed after treatment with a drug or compound
Resource: https://maayanlab.cloud/sigcom-lincs/#/Download

Up-regulated or higher (245):
TMEM223, CCL19, GNG11, POSTN, PDGFRA, LRRC15, MAP7, LAPTM5, MS4A6A, BRD3, KIF14, DSE, PCSK1N, SCAMP4, SSPN, GTPBP8, GADD45GIP1, MXRA7, PLA2G2A, CADM1, RGS1, IGF1, GNAI1, ZNF93, SRPX,
CILP, SMAD1, CP, S100B, SNRPE, WFDC1, SMYD3, FCER1A, KIF2C, GPX1, DAB2, DSP, TOX3, PTTG1, PCNA, GIMAP6, PAK1IP1, P4HTM, KRT23, SAMSN1, CTSZ, PLEKHB1, MTCL1, GDPD5, AIMP2,
SPDEF, CGA, CXCL14, MAN2B1, ADIPOQ, SUV39H1, CA8, LYN, VANGL1, ALDH1A3, TBC1D16, ALOX5AP, PRDX2, GPX3, FAP, PLPP2, CNP, HLA-DQA1, PDLIM3, PLOD2, PLN, SULF1, GOLGA8A, TES, EVI2A,
AP1S2, P2RX5, KLK6, CCNB1, ABCC4, LGALS1, PLSCR3, TRIM44, ACTG2, PTPRD, TTC13, PLAAT3, PMP22, PSRC1, FST, VASH1, MBP, RARRES2, C1R, PSMB5, HPGDS, KIT, SRSF6, GAL, ACTA2,
RNASE6, DEGS1, RHOBTB1, HOXA5, SIM2, KRT18, CCR2, LRIG1, TGFBI, DCN, NVL, CAMK1, CYTIP, RGS10, CXCL13, GPATCH8, IL16, FSTL1, SFRP1, MAF, MRPL16, STXBP2, FNBP1, GMPR, CHL1,
CCDC86, C3, ALG8, ZIC1, GIMAP4, GFAP, ADARB1, TPD52, RHOBTB3, MCAM, AMIGO2, MAN1C1, ADAMDEC1, ZWINT, CTSC, THAP11, PLEK2, RBM3, HAT1, NXN, STAP1, F13A1, YTHDF1, LYRM4, SPARCL1,
LY86, APPBP2, ATP1A2, IL27RA, PTGIS, HNMT, LPL, CHD7, ATP6V1D, P2RY14, CD209, COPS5, AZGP1, PLIN1, CALR, RGS19, GPR183, ACAT2, CFB, PTPRN2, LTB, PPP1R1A, CPE, SCGB2A1, GPRC5B,
NUAK1, SLC26A2, CIDEA, SMARCD3, LPXN, CREB1, KPNA6, PYCARD, CD300A, PSMD14, ZCCHC24, NINJ2, ABHD14A, TPSB2, EPCAM, SCGB1D2, PTCH1, EEF1A2, RTN2, ECI2, PLXNC1, CCR5, RPIA, SLC4A4, HEY1,
SNCA, CHST12, WIPF1, ADAP2, ZDHHC6, CD38, VSIG4, SETD6, ZBTB38, FOXC1, C1S, ZBTB20, ASRGL1, BIN1, A2M, CX3CR1, TRPS1, MET, ASCL1, LXN, RNASEH2A, PFN2, CRABP1, ADSL, MS4A4A,
GOLM1, FRZB, MFAP2, LUM, RCN1, SERPINE2, RAB29, C1QA, PLK1, MSMB, MARCKSL1, IL7R, APOD, FMO2, COLEC12, CD53, MRTO4, SPOCK1, FCGR2B, FOXF1

Down-regulated or lower (246):
SFTPB PER2 AKR1D1 APLP2 TLR4 TSC22D3 DUSP5 DHRS2 ALDH3B2 KLF6 NETO2 BCHE CHPT1 ADGRG6 PLAUR SHMT2 LDLR MYT1L DNAJB4 MBL2 HYAL1 HACD3 PCSK5 INHBE PER1
UGT2B28 GYS2 SLC3A1 APOA1 CNPY3 UGT2B4 ETNPPL CYP2C18 IGF2R RGS4 CD55 HMGCS1 PENK DNTT SPRED2 SERF2 EDNRB CYP4B1 WDR7 CDKN1A VEGFA NEFM HMOX1 LY6E SFTPD
PGD CEACAM6 FLNA MAGEA1 NRGN DEFA4 TRAF4 FGG EMP1 SGK1 CYP27A1 FN1 CES1 EPHA2 SYT1 TAC1 MALL DPYSL2 BCAP31 ELF3 UBQLN2 DDIT4 SLC2A3 SNAP23 GABRE
DDIT3 SNAP25 ERLIN2 PPP1R3C PNMA2 EGR1 G6PD ANPEP SEC24D AQP3 WDTC1 PGAM1 CYB5A MAFB FLRT3 INSIG1 SMC1A CTSE ABCA3 TM2D3 DMBT1 SERPINA1 TRPM4 BCL6 CEBPG
CX3CL1 MMP10 RHOB GCHFR PON3 PAN2 ETS2 TMEM100 ALDOA FGF13 NAT2 BACH1 YME1L1 IGFBP2 DIO1 GABRA5 ATF3 PELI1 HSPA6 SIK1 CEACAM8 CHP1 SERINC5 RNF128 PSD3
PI4KA ORM1 FBXO11 SLC5A6 MPO CSTA S100P SERPINB3 AKR1C1 S100A14 AKR1B10 SULT2A1 TSPAN7 PLD3 OLFM4 MTHFD2 CD81 GGCX LRRFIP1 LDB2 VSNL1 TP63 MCL1 CFTR JUND
SERPINB2 ACOT7 IGF2BP3 CD9 P4HB CDH13 BEX1 TSC22D1 KRT15 TAGLN2 MAGEA6 SYNGR3 IDI1 S100A12 MAGEA3 LILRA2 HBB CAST SLC1A1 JMJD1C DSC3 MAGEA12 SLPI NADK PSAP
MAP3K7CL LYST TKT F2RL1 SLC6A14 SLC2A2 DSG3 PTHLH CYP4F3 TCIM KLF5 GLUL CPB2 MGAM SUZ12 STC2 ALDH1A1 UGT2B15 RGCC MTTP TSPAN13 PRG2 NINJ1 VNN1 PLCB1
CRIP2 COXFA4L2 RPS26 FXYD3 TMBIM6 SRD5A1 RAPGEF5 KRT13 CLINT1 AQP9 SERPINB4 APOB SLC7A11 ITCH CLCA2 MID1IP1 BPI CTH IL1RN S100A10 VPS4B CPS1 CXCL8 SLC25A5 C5AR1
FOSL2 CSF3R FCN1 TCN1 ARPP19 KRT19 MAOA ACKR3 DNAJB9 TPD52L1 NT5DC2 ABI1 CRISP3 RAD23B MSMO1 RIMS3 KDM6A CCK FGB ARSJ GPRC5A

Gene set: Cromakalim
